Organism: Homo sapiens
Source: Harmonizome dataset Carcinogenome Chemical Perturbation Carcinogenicity Signatures
Set type: small molecule perturbation
Association: gene-small molecule perturbation associations by differential expression of gene following small molecule perturbation
Measurement: gene expression by L1000 assay

Increased expression (66):
FHL2, MAMLD1, SOX4, FAT1, SQOR, TOMM34, TRIB1, CLTB, SLC35F2, TUBB6, MINDY1, VAMP8, BMP4, S100A4, STIMATE, TNFRSF21, GGT5, EDN1, CST1, PHC2, IGFBP4, UCHL3, MAPK13, FOSL1, PSMD2,
CEMIP2, CST2, IER3, KIFBP, BACE2, CST4, MFSD1, GABARAP, HIF1A, C1GALT1C1, RTF2, CDPF1, BATF, GRB10, JPT1, MVP, GBA1, ACOT9, PIGT, HSPA1A, S100A6, TSPAN4, DUSP6, DSG2, ITGB5,
PLAAT3, KRT18, VAT1, CUTA, ACTR1A, RFC2, BCL10, TAX1BP3, RNF128, CRISPLD2, XPNPEP1, FYN, RCN1, LMCD1, PHLDA2, PYGB

Decreased expression (124):
- APOA2 (apolipoprotein A2)
- APOH (apolipoprotein H)
- HMGCR (3-hydroxy-3-methylglutaryl-CoA reductase)
- PECR (peroxisomal trans-2-enoyl-CoA reductase)
- PROM1 (prominin 1)
- PGM1 (phosphoglucomutase 1)
- TRIB3 (tribbles pseudokinase 3)
- HMGCS1 (3-hydroxy-3-methylglutaryl-CoA synthase 1)
- TF (transferrin)
- C5 (complement C5)
- BNIP3 (BCL2 interacting protein 3)
- MAT1A (methionine adenosyltransferase 1A)
- FDFT1 (farnesyl-diphosphate farnesyltransferase 1)
- MTTP (microsomal triglyceride transfer protein)
- HADH (hydroxyacyl-CoA dehydrogenase)
- ISOC1 (isochorismatase domain containing 1)
- NUS1 (NUS1 dehydrodolichyl diphosphate synthase subunit)
- CA5A (carbonic anhydrase 5A)
- SLC17A2 (solute carrier family 17 member 2)
- ADH6 (alcohol dehydrogenase 6 (class V))
- ABCB6 (ATP binding cassette subfamily B member 6 (LAN blood group))
- SLC25A13 (solute carrier family 25 member 13)
- IDI1 (isopentenyl-diphosphate delta isomerase 1)
- MAPKAPK5 (MAPK activated protein kinase 5)
- VAV3 (vav guanine nucleotide exchange factor 3)
- PCID2 (PCI domain containing 2)
- SOAT2 (sterol O-acyltransferase 2)
- APOM (apolipoprotein M)
- LIAS (lipoic acid synthetase)
- ALDOC (aldolase, fructose-bisphosphate C)
- HEATR1 (HEAT repeat containing 1)
- SLC29A2 (solute carrier family 29 member 2)
- SERPINA4 (serpin family A member 4)
- SCD (stearoyl-CoA desaturase)
- SULT2A1 (sulfotransferase family 2A member 1)
- SERPINA7 (serpin family A member 7)
- GFPT1 (glutamine--fructose-6-phosphate transaminase 1)
- C8A (complement C8 alpha chain)
- C4BPA (complement component 4 binding protein alpha)
- NHEJ1 (non-homologous end joining factor 1)
- PRKAB2 (protein kinase AMP-activated non-catalytic subunit beta 2)
- MVD (mevalonate diphosphate decarboxylase)
- AHSG (alpha 2-HS glycoprotein)
- CPB2 (carboxypeptidase B2)
- CBX4 (chromobox 4)
- NFIL3 (nuclear factor, interleukin 3 regulated)
- BICRA (BRD4 interacting chromatin remodeling complex associated protein)
- PYGL (glycogen phosphorylase L)
- CYP51A1 (cytochrome P450 family 51 subfamily A member 1)
- SLC2A4RG (SLC2A4 regulator)
- APOC3 (apolipoprotein C3)
- GDF7 (growth differentiation factor 7)
- SERPINC1 (serpin family C member 1)
- S100G (S100 calcium binding protein G)
- ZBTB39 (zinc finger and BTB domain containing 39)
- MATK (megakaryocyte-associated tyrosine kinase)
- NFKBIA (NFKB inhibitor alpha)
- MSMO1 (methylsterol monooxygenase 1)
- MCM9 (minichromosome maintenance 9 homologous recombination repair factor)
- PAH (phenylalanine hydroxylase)
- PPFIA3 (PPFI scaffold protein A3)
- GDPD5 (glycerophosphodiester phosphodiesterase domain containing 5)
- CES1 (carboxylesterase 1)
- SLC7A2 (solute carrier family 7 member 2)
- B4GALT4 (beta-1,4-galactosyltransferase 4)
- MBD5 (methyl-CpG binding domain protein 5)
- CCL16 (C-C motif chemokine ligand 16)
- EYA3 (EYA transcriptional coactivator and phosphatase 3)
- CUL4A (cullin 4A)
- SLC2A2 (solute carrier family 2 member 2)
- MVK (mevalonate kinase)
- APOA1 (apolipoprotein A1)
- TFRC (transferrin receptor)
- HPR (haptoglobin-related protein)
- AMBP (alpha-1-microglobulin/bikunin precursor)
- SLC25A1 (solute carrier family 25 member 1)
- HSPB6 (heat shock protein family B (small) member 6)
- C8B (complement C8 beta chain)
- CFHR3 (complement factor H related 3)
- SYTL3 (synaptotagmin like 3)
- NFE2L2 (NFE2 like bZIP transcription factor 2)
- FBXL12 (F-box and leucine rich repeat protein 12)
- MIS18A (MIS18 kinetochore protein A)
- ZNF280B (zinc finger protein 280B)
- SLC30A10 (solute carrier family 30 member 10)
- HSPD1 (heat shock protein family D (Hsp60) member 1)
- NR1I3 (nuclear receptor subfamily 1 group I member 3)
- SLC35A3 (solute carrier family 35 member A3)
- TACR2 (tachykinin receptor 2)
- PURA (purine rich element binding protein A)
- ASGR1 (asialoglycoprotein receptor 1)
- FAM117A (family with sequence similarity 117 member A)
- CYP2C9 (cytochrome P450 family 2 subfamily C member 9)
- MYL3 (myosin light chain 3)
- GRID1 (glutamate ionotropic receptor delta type subunit 1)
- SMAD5 (SMAD family member 5)
- TMEM39A (transmembrane protein 39A)
- ARID3B (AT-rich interaction domain 3B)
- NPY5R (neuropeptide Y receptor Y5)
- GLTP (glycolipid transfer protein)
- RUNX3 (RUNX family transcription factor 3)
- RIDA (reactive intermediate imine deaminase A)
- MBNL3 (muscleblind like splicing regulator 3)
- ITGB2 (integrin subunit beta 2)
- SQLE (squalene epoxidase)
- AUNIP (aurora kinase A and ninein interacting protein)
- DNAJC3 (DnaJ heat shock protein family (Hsp40) member C3)
- FABP1 (fatty acid binding protein 1)
- PANK3 (pantothenate kinase 3)
- ZBTB44 (zinc finger and BTB domain containing 44)
- SDK2 (sidekick cell adhesion molecule 2)
- FGL1 (fibrinogen like 1)
- APOB (apolipoprotein B)
- TRAPPC13 (trafficking protein particle complex subunit 13)
- OLFM1 (olfactomedin 1)
- PIPOX (pipecolic acid and sarcosine oxidase)
- ZNF571 (zinc finger protein 571)
- OIP5 (Opa interacting protein 5)
- PNPLA3 (patatin like domain 3, 1-acylglycerol-3-phosphate O-acyltransferase)
- MEP1A (meprin A subunit alpha)
- ACOT2 (acyl-CoA thioesterase 2)
- NANOS2 (nanos C2HC-type zinc finger 2)
- HERPUD1 (homocysteine inducible ER protein with ubiquitin like domain 1)
- FADS2 (fatty acid desaturase 2)

Gene set: CRCGN015_HEPG2_48H:M18
cadmium chloride 11.14 um perturbation at 48 h in HEPG2 (Carcinogenome)
